Organism: Homo sapiens
Source: Harmonizome dataset Carcinogenome Chemical Perturbation Carcinogenicity Signatures
Set type: small molecule perturbation
Association: gene-small molecule perturbation associations by differential expression of gene following small molecule perturbation
Measurement: gene expression by L1000 assay

Increased expression (46):
RPL39L BACE2 ADGRE5 CARMIL1 TAC4 MCOLN1 PPARG P4HTM UBQLN2 PEX11A NOSIP SLC75A1 NOL3 GPER1 CHN1 CDPF1 LPAR2 HLA-DRA JADE2 DDX42 ACADS DHDDS GYG2 ACACB PDE3B
WASF3 CWC25 ADAT1 EPHA3 VWA5A GSTZ1 DNMT3B USO1 MAP7 CD40 SHC1 FAM13A EVL SEL1L3 CENPS-CORT VPS26A TRIM13 POM121C PLTP ACTR3B GOLGA7

Decreased expression (32):
- PCNA (proliferating cell nuclear antigen)
- ST6GALNAC2 (ST6 N-acetylgalactosaminide alpha-2,6-sialyltransferase 2)
- CDKN1B (cyclin dependent kinase inhibitor 1B)
- GOLT1B (golgi transport 1B)
- CCNB2 (cyclin B2)
- HERPUD1 (homocysteine inducible ER protein with ubiquitin like domain 1)
- MAPK13 (mitogen-activated protein kinase 13)
- LOC124907782 (dual specificity protein phosphatase 22)
- ZMIZ1 (zinc finger MIZ-type containing 1)
- DDX3Y (DEAD-box helicase 3 Y-linked)
- DHRS7 (dehydrogenase/reductase 7)
- PKIG (cAMP-dependent protein kinase inhibitor gamma)
- ATOX1 (antioxidant 1 copper chaperone)
- SCAND1 (SCAN domain containing 1)
- SLC35F2 (solute carrier family 35 member F2)
- G3BP1 (G3BP stress granule assembly factor 1)
- ZW10 (zw10 kinetochore protein)
- DCTN3 (dynactin subunit 3)
- S100A4 (S100 calcium binding protein A4)
- ACAA1 (acetyl-CoA acyltransferase 1)
- DCTN4 (dynactin subunit 4)
- LSM5 (LSM5 homolog, U6 small nuclear RNA and mRNA degradation associated)
- NDUFB6 (NADH:ubiquinone oxidoreductase subunit B6)
- HSPE1 (heat shock protein family E (Hsp10) member 1)
- RUSC2 (RUN and SH3 domain containing 2)
- SNRPB2 (small nuclear ribonucleoprotein polypeptide B2)
- CCNH (cyclin H)
- ZNF428 (zinc finger protein 428)
- ALOX12B (arachidonate 12-lipoxygenase, 12R type)
- RASSF2 (Ras association domain family member 2)
- SNRPG (small nuclear ribonucleoprotein polypeptide G)
- EDF1 (endothelial differentiation related factor 1)

Set: CRCGN008_HEPG2_24H:A20
diethyltoluamide 19.8 um perturbation at 24 h in HEPG2 (Carcinogenome)
